Gene list: SA-1937536
Species: Homo sapiens
Database: Enrichr library LINCS L1000 Chem Pert Consensus Sigs
Set type: genes differentially expressed after treatment with a drug or compound
Resource: https://maayanlab.cloud/sigcom-lincs/#/Download

Up-regulated or higher (246):
MAF, THOC2, PLAC8, ADH1B, GPNMB, BCHE, SPOCK1, PCDH9, SPARC, TNFRSF17, PTPRO, ALCAM, PLA2G15, IGFLR1, PRKACB, ID1, PHACTR1, PTGER4, CCND1, APEH, GSDME, DHTKD1, PBX3, CXCL13, KYNU,
MRPS16, INSM1, CCDC88A, POU2AF1, KDM5D, TGFA, APOC2, MCOLN1, MICAL1, LIG1, CYP3A5, CD1E, AOPEP, EIF5B, TFAP2A, NME3, AGR2, CPM, TGM2, UBQLN2, NFIB, NOP56, IGFBP5, G3BP2, CDC25B,
CLCA1, ALDOB, CASP10, VOPP1, ADAT1, NPR3, DOCK4, CXADR, HLA-DQA1, EIF4G1, MEPCE, SOAT1, KIAA0930, DCUN1D4, ARNT2, EXOSC4, MCM3AP, ATF5, SIDT1, GNG7, NR2F1, MYBL1, ADGRF5, ZCCHC2, ADAMDEC1,
L1CAM, AXL, FBP1, AKAP1, REG1B, GNPTAB, REG1A, MAGEA6, FKBP5, MSMB, DNAJC12, COQ2, GREM1, ATF7IP, CADM1, MFSD12, CYP1B1, SALL1, RPS6KA2, GOLGA8H, GPC1, MYBL2, HMG20B, TNIP1, SLC6A8,
LAMP3, CLCA4, DDX3Y, SPINK1, PMP22, IDH2, EIF1AY, ODC1, SPOCK2, PLCB4, ADIRF, MAGEA3, KCNN2, LRP12, C5, FHL1, DKK1, PAPSS2, MAGEH1, CCL22, KRT13, CCNF, CAMK2N1, OLFM4, SLC4A4,
PLPPR1, ALB, PIEZO1, CLEC11A, EPS8, FADS1, EMP1, RCAN1, F2R, MAN2B1, ADAM9, TDO2, TBXA2R, ACP5, THBS2, CXCL14, DPY19L1, ID3, CKAP4, MICALL2, SH3TC1, RNASE6, RNFT2, ROBO1, OLFM1,
BGN, COL4A3, VIM, MAOA, COBLL1, MSN, FABP1, PBLD, GSPT2, MGLL, KCTD5, UGT2B17, CRYBG1, FGFR2, IL13RA2, NT5E, ARHGEF18, PPP1R3C, GBE1, TFF1, PRC1, ECM1, COTL1, DTL, GNAS,
SCG2, TUBA1A, ITGA3, DUOX2, BRD4, ASPN, DEGS1, PDE9A, SRGN, DST, PLOD2, CCN2, MMP12, CES2, TCIM, MUC5B, SCN3A, A2M, ZNF318, TIMP3, NETO2, TMEM255A, DEFA5, ITGAE, KCNJ16,
METRN, JAG1, IFI44L, BLNK, IFI44, RABEP2, FCGBP, PALLD, HOXC10, PLA2G2A, TNC, CXCL5, SOCS2, POSTN, RTN1, CD40, BRINP3, CCN1, MGP, CDC25A, PPFIA1, REG3A, RPS4Y1, TRPM4, CA12,
CEACAM7, NFIL3, KRT20, CD38, JCHAIN, COL11A1, RAMP1, ANPEP, TMSB15A, ISG15, HDAC9, IPO13, RBM47, CDK9, TMEM158, NCAN, SLC37A4, PLIN2, ZSWIM8, TPTE, SLC3A1

Down-regulated or lower (245):
CGA, GCH1, SDCBP, F13A1, SCGB1A1, MKNK1, PPL, CLEC2B, RPA3, ITM2A, FBLN5, EPHX1, OGN, HLA-G, ZNF91, GBP2, IFITM1, APEX1, CD59, ELOVL5, BCAT1, ELANE, ZC3HAV1, ANK2, NAV3,
PSMB9, RESF1, ARPP19, MS4A3, HACD3, NRIP3, TSPAN6, HAL, CAV2, CPA3, YPEL5, TCTN2, ASNS, TLR2, CDKN2A, DAD1, TNFSF10, ITGAM, CAPN2, CKS2, HMOX1, CCNB1IP1, CFH, LYRM4, RGL1,
DSP, IER2, POU4F1, IFITM2, GSTM5, RBMS1, AUTS2, CYB5A, PTGIS, SLPI, ISLR, RNASE1, WFDC2, SMARCD3, DDR2, GPC3, ATP5F1C, SELENOP, BTN3A3, VTCN1, GSTK1, DAXX, DNTT, ADAMTS1, SERPINB4,
MRS2, CLDND1, FBN2, BNC2, VLDLR, ARG1, CX3CR1, HDDC2, GAS7, MPO, KLK5, SFRP4, REEP5, OPHN1, NRN1, PERP, AKR1C3, GJA1, FCN1, ME1, SPIN1, KRT7, TPD52L1, SERPINB1, STC2,
IFITM3, S100A12, ICAM1, SELENBP1, RUNX1, ARPC3, CCNG1, TXNIP, TACSTD2, FGF13, TCEA2, PDLIM1, TCN1, TPBG, CHAC1, ZNF586, REEP1, B4GALT5, DDIT3, HSD17B11, PRDX2, IL6, PTN, CLU, RABGAP1L,
KRT23, SLC25A37, PIK3CA, ABLIM1, STX1A, REXO2, ENC1, HLA-DQB1, CP, MFAP2, PDGFRL, ERGIC3, NMI, BDH2, MAMLD1, CEBPB, CMTM6, PDIA6, TGIF1, RPIA, ATP6V1D, CYP11A1, MXRA7, SERHL2, SCGB2A1,
NFKB2, PPIC, TNNT1, POLR1D, ANXA1, MUC16, THBS4, SRPX2, RPP40, S100A9, PSMB8, UGP2, PELI2, CFI, RFC2, STAR, GLUL, NYNRIN, KIT, CAP2, SORL1, LAPTM4A, CST7, ZNF552, IGF2BP3,
DLK1, SLC2A3, NSG1, MAP7, AZGP1, ID4, DNAJA1, EREG, DCN, PEG3, TPSAB1, C7, TCF7L2, MFAP4, SCGB1D2, LMBRD1, CHN1, TLR4, ENPP1, GLRX, MBP, PSAT1, F3, HLA-F, SPRY2,
CTSG, CDCA4, CDKN1C, S100P, TIMM9, SOD2, RHOBTB3, PARP2, APOBEC3A, SEMA3A, SPARCL1, MNDA, SRD5A1, CFD, GZMH, CASP4, AKR1C2, RBP1, SLC35G2, CD164, NKX3-1, SPRY1, GATA6, HLA-C, NDEL1,
PGBD5, FPR1, DCLK1, MSRB2, GRB7, C3AR1, EPHA3, GDI2, LTBP2, EEF1E1, FBXO2, ALDH1A1, SERPINB3, CCNC, LGALS8, GYPC, ABHD4, DUSP6, DLX5, FLRT2
